RMC-6236_C-33 A
Homo sapiens, Harmonizome dataset Tahoe Therapeutics Tahoe 100M Perturbation Atlas

RMC-6236 perturbation in C-33 A cell line (Tahoe Therapeutics)

Set type: drug perturbation
Association: gene-drug perturbation associations by differential expression of gene following drug perturbation
Measurement: gene expression by RNA-seq

Increased expression (100):
HSP90AA1, COL5A2, EEF2, NR4A3, ZNF608, HSP90AB1, SYNE2, IFI6, SOX5, SRRM2, EIF2AK2, JUN, DST, B2M, PCBP2, ANKS1B, STAT1, ADGRG6, SEMA3D, RPS12, JMJD1C, PCNX4, ENO1, RHOA, DNAJA1,
TOX, NBEAL1, CADM2, SRRM1, PRRC2C, MAP1B, NPM1, RPS2, SON, EIF1, BNIP3, PSMA7, RPS3, BRD2, SIK2, LOC102724023, ISG15, MATR3, ZBTB20, BNC2, SPTBN1, ANKRD12, CEP112, RPL12, PABPN1,
SMC3, KTN1, SPTAN1, RPS8, YWHAH, CDC42BPA, ADAR, KMT2C, OGA, RALGAPA1, ARIH1, SYAP1, BAZ2B, TPI1, NR2F1, RACK1, KLF6, ATF4, ATRX, H1-0, CEP350, TPM3, GPBP1, NFIB, SCARB2,
FTH1, RSRC2, MYL6, RPS17, AKAP9, RBPJ, SMC1A, BCLAF1, DDX5, PPIG, USP47, MLIP, GOLGB1, YBX1, CTNNA1, KIF5B, SF3B1, HNRNPA1, ZFP36L1, CCDC88A, BNIP3L, APLP2, ARHGAP5, HADHA, CALD1

Decreased expression (100):
SCD, GAPDH, CTNNA3, RAD51B, NPAS3, NEBL, CTNNA2, IMMP2L, SMYD3, TENM3, AGAP1, NR5A2, TAS2R14, ATP11A, UBR5, HNRNPA2B1, ACTG1, APBB2, FMNL2, RERE, PRICKLE1, DENND1A, PRKDC, PTPRG, TRIO,
PABPC1, LRPPRC, OSBPL10, PDE4D, ARHGAP32, CSE1L, KPNB1, ZFAND3, CACNB4, TTC28, UBE2V1, MDN1, MTHFD1L, R3HDM1, BIRC6, RAP1B, GNB1, UBE2E2, AFG2A, IARS1, SLF1, RPS21, SRPK1, SMARCC1, SRPK2,
RABGAP1L, TBC1D22A, NF1, TXNRD1, LIMS1, ACACA, ASAP1, HMGA1, RPS24, EPN2, KIAA1958, EIF4G3, RPL38, PIAS2, ZNF217, EGR1, NXN, PRKRIP1, GSE1, HSPA5, TMEM41B, ATRN, GBE1, CAMTA1, ABI2,
TASOR2, TMEM123, KCMF1, PUM2, VPS13A, TPD52, XPO7, ARID2, RFX7, TRAF3, CHSY1, RPL27A, DIDO1, CASK, EMP1, ADNP, TBC1D32, MAP4, PTK2, WDPCP, BLTP2, RPS11, NAA15, FNDC3B, GMDS
